Organism: Homo sapiens
Source: Enrichr library L1000 Kinase and GPCR Perturbations
Set type: genes differentially expressed after knockdown, knockout, mutation or overexpression of the named gene
Resource: https://clue.io/

Up-regulated or higher (300):
ABCA11P ABCB11 ABCG4 ACAT2 ACOXL ACTR1A ADAM20 ADAM5 ADAMTS20 ADCY1 ADCYAP1R1 ADRA1A AGBL3 ALDOAP2 ALPI AMELX AMN ANKRD34C ANKRD36BP2 ANKS1B ANP32CP APBA1 ARHGEF11 ARMCX4 ARSD
ART4 ARVCF ASCC1 ASTE1 ATP6AP1 ATXN3 BCL9 BLVRA BMP1 BORCS6 BPESC1 BRCA2 BRD1 BRDT C2orf72 C6orf47 CADM4 CADPS CAPN11 CCDC144A CCDC57 CCDC92 CCDC93 CCNK CD209
CD33 CDC14A CDK12 CDKL2 CDY1 CENPO CFAP43 CFAP68 CFL1 CIC CLTC CLUL1 CNOT4 CPLX2 CPN2 CRYGD CT62 CYTH3 DBP DCUN1D2 DKFZP434C153 DLG4 DMC1 DNAJB12 DNAJC28
DOCK5 DOK2 DPY19L1P1 DYRK1A EIF2AK1 ERF EXOSC1 FAM135A FAM13C FAM193A FAM224A FN3K FOXP3 FSCN2 FUT7 FZR1 GABARAPL3 GABPB1-IT1 GABRA3 GABRA6 GFRA2 GJB1 GLRA3 GNRH1 GPR135
GRM7 HADH HECTD3 HERC2P3 HIF3A HMG20B HMGCR HNRNPDL IDH3G IGH IL2 IL36A IL36RN IL4 INF2 IVD KCNA4 KCNAB3 KCNC2 KCND3 KCNQ4 KDM6B KHDRBS1 KIF24 KIR3DX1
KLF12 KRTAP4-7 KRTAP9-9 L3MBTL1 LATS1 LHX1 LILRB5 LOC100127886 LOC100294145 LOC100505960 LOC100507164 LOC51145 LRRC75B LRRTM4 MACROH2A1 MAGEB3 MAP3K12 MAPK8IP2 MCF2 MCF2L2 MCOLN1 MED31 MEF2D MGAT4C MGC13053
MINAR1 MKRN3 MLNR MORC1 MOSPD3 MRE11 MRPS18C MTCL2 MYEF2 MYL10 MYL7 MYO5A N4BP2L1 NAG18 NDST1 NPHP1 NRF1 NRP2 NSDHL NSUN7 NUCB2 NUMA1 OPRM1 OR12D2 OR1A1
PAFAH1B2 PART1 PBOV1 PBXIP1 PCDH11X PCDHGB6 PDE3A PEAK1 PHF14 PHF20L1 PKD2L2 PMS2P4 PNPLA2 POU1F1 PPIA PRDM2 PREX2 PRKG2 PRKN PTPN21 PTPRS PYGO1 RAB3IL1 RAB7A RALGPS1
RARA RARS2 RASAL2 RASGRF1 RBM26 RBMS2 RGS11 RIT2 RNF32 RPGRIP1L RPL19 SCARA3 SCN1B SDK2 SEMA6C SGPL1 SIRT3 SLC19A4P SLC25A30 SLC26A6 SLC4A10 SLC5A7 SLC8B1 SLITRK2 SMAD6
SMNDC1 SNAI1 SNAPC2 SNRNP200 SOCS7 SORBS3 SP4 SPATA1 SPG21 SPO11 SRR SRRT STAMBPL1 STARD3 SUV39H2 SYCE1L TAOK2 TBKBP1 TBX1 TBX19 TBX4 TBX6 TEDAR TEX12 THAP3
THAP9 TLL1 TLL2 TLX1 TMEM212 TMOD2 TNFSF11 TNKS TPPP TPT1 TRIM62 TRPC1 TRPC3 TTLL1 TTLL5 TUBGCP5 UBXN1 ULK2 UNC93B1 VAV3 VENTXP1 VHL VPS13B VPS26C VPS53
WDFY3 WIF1 XRCC1 XRCC6 XYLB ZBTB33 ZBTB39 ZMYM5 ZNF177 ZNF221 ZNF234 ZNF254 ZNF286A ZNF3 ZNF355P ZNF362 ZNF391 ZNF442 ZNF529 ZNF549 ZNF571 ZNF749 ZNF770 ZNF780B ZNF81

Down-regulated or lower (300):
VSX1, TCP10L, SPAG11A, ZCCHC4, OPRL1, MAU2, MTHFR, ADAM18, OR7E19P, GPR45, CEACAM3, TEX15, CCZ1, IFRD2, SDHD, BTG4, OBSCN, NCKIPSD, FAM182B, TIMELESS, JAK3, NUP214, DRICH1, CACNG5, TMEM143,
ZPR1P1, CACNA1F, TRPC7, RNF17, ATP2B3, NSD1, FOXN3-AS2, LOC100131532, ANAPC13, SPATA31C2, KRT37, ANGPT4, ZNRF4, POU3F4, CDKN2A-AS1, CATSPERG, GIPR, FLAD1, OR10C1, GAD2, TFDP3, PRDM12, ESRRB, OR1E1, GLRX3,
OR2J3, SCRT1, TTC27, DNAH2, IRGC, RPS3A, DENND2D, GJA9, SMG7-AS1, DRD4, OR2J2, IFNA1, SNTB2, PDX1, TP53AIP1, LOC220077, SLC34A1, CCDC33, FGF22, GK2, TOP3B, LOC100506571, ZSCAN32, CACNG3, CA5B,
GPN2, MOS, MC3R, GRIN2A, ZNF205-AS1, PRKAG2, IGHG1, NCR1, LLPH, C19orf73, OR6A2, LDAH, CLEC4E, CCDC86, COLEC10, HCRTR1, INCENP, SH3TC2, CDON, DNAAF8, DGKQ, CFAP74, LOC100130354, FOXE3, LRRC61,
TBC1D29P, SHBG, TBC1D30, DCAF13, BET1L, MINDY2, HTR6, GML, RPS15, KIR3DS1, RNF40, ADAMTS13, GNAS, AGRP, CRYBA4, OR2B6, KRT35, PAX3, IFNA4, MCHR1, PSPN, POU4F3, XRCC3, INSRR, CNGB1,
FAM204A, NRL, KRT19P2, OR3A1, TAF1, PSG11, LGALS13, ADAMTS7, TACR3, GPX5, NCDN, PRDM9, INSL6, FGF6, BRD7P3, KSR1, RND3, TSSK1B, FANCA, SCIN, SLC6A5, RECK, RIOK3, SSX3, HSD17B10,
TULP2, NDOR1, FCGR1A, CHRM4, PCBP3, PKDREJ, SLC24A2, OR10H2, OR7A17, FRMD8, CHAT, MGAT3, IL12A, CRYBB2, FZD8, H2AP, HTR1A, FAM114A2, RPL39, TPSG1, COL19A1, BRCA1, PAX2, MYH15, PPP2R5A,
SLC16A8, TSSK2, MAN1A2, KCNH4, MRM1, TAAR5, TRD, KIAA0509, H2AC18, HR44, GTF2A2, USH2A, C22orf46P, ASMT, GAS8-AS1, SCLY, BPNT1, LYZL6, RFC1, SOX14, CEACAM21, FLJ20712, RAD54L2, JPT2, S1PR2,
IL12RB1, MTNR1B, METTL4, GPR137, WDR55, TEP1, RBM19, ZNF35, HTR4, SYNGR4, DUS2, HOXB8, DRD1, LOC400084, CLIC4, CXCR6, KRT32, CNGA1, STUB1, OR7E24, ATAD5, POLR3C, GRM2, KISS1, TRBV10-2,
RINT1, AP4S1, OR5I1, DCAF4, PIWIL2, OVOL2, HCG4B, FAM66D, GPR32, IMPG2, SLC5A5, RBP3, MT4, ALLC, CALCR, KHDRBS2, CRYBB3, AANAT, KCNJ14, MAGEC3, CHRNG, AVPR1A, ELSPBP1, SHANK2, C22orf31,
MAST1, PAPOLB, EXTL1, IFNA2, CHRNA4, FAM90A1, SPMAP2, BCL2L2, ODAD2, PLAAT2, AVPR2, OSBPL7, GRM8, TEX13B, KIR2DL1, CHRNB3, CRYBG2, TEDC2, SMARCC1, POP4, LOC441601, EMC9, HCRT, NPBWR2, EIF2B5,
GOSR2, PLA2G2E, PRAMEF10, SLC26A1, GUCA1B, SPDEF, DHX38, MRPL19, PRDM16, OMP, MTMR10, CPLANE2, STAT5B, DUSP21, LOC730227, TEX13A, KCNC4, SSX5, RSPH14, GVINP1, MTFR1, INTS3, HLA-DOA, RPLP1, CRHR2

Gene set: CLIC4 knockdown 96h HT29
